Organism: Homo sapiens
Source: Harmonizome dataset LINCS L1000 CMAP Signatures of Differentially Expressed Genes for Small Molecules
Set type: small molecule perturbation
Association: gene-small molecule associations by differential expression of gene following small molecule perturbation
Measurement: gene expression by L1000 assay

Increased expression (43):
IGFBP5, SPRR3, RAB31, TNNT1, CD200, H2BC8, RAMP1, RAB25, PDIA3, ZFP36L1, EXT1, NCAM1, PRR15L, CRABP2, UBQLN2, RNASE2, RELB, 1060P11.3, TCF4, PDE8B, MPO, S100A8, SPON2, TUBB2A, CLC,
CA2, NELL2, SMC1A, CALR, KLF6, ZNF586, ELANE, PRTN3, LOXL2, TSPAN1, TSPAN7, LAMP1, HOMER3, PXDN, HEPH, TP53I3, S100P, CHST2

Decreased expression (146):
ADI1, AGTR1, AHR, ALDH1A3, AOX1, APOD, AREG, ARHGAP29, ARMCX2, ARPP19, ASS1, ATF1, BET1, C1QB, C3, C5orf22, CAPZA2, CDK4, CDKN1B, CENPU, CEP57, CETN3, CFB, CHEK1, CHMP4A,
CLIC5, CP, CPM, CRYAB, CRYZ, CXCL14, CXCL9, DAB2, DDX3Y, DHCR24, DKK1, DLD, DNAJC12, DNAJC15, DYNLT3, EAPP, EBNA1BP2, EDNRB, EIF1AY, EPB41L2, ERBB3, ETS2, FABP4, FABP7, FAH,
FOSL2, FZD6, G0S2, G3BP1, GBP1, GGH, GNG11, GOLPH3, GOLT1B, GPRC5B, GPX3, GULP1, HLA-DPA1, HMGCS1, HPRT1, HSPA1A, IFT25, IGFBP7, IL13RA2, IMPA1, KDM5D, KRT14, KYNU, LACTB2, LGALS3,
MAD2L1, MAN1A1, MARCKS, MAT2B, MET, MGLL, MIS12, MPZL1, MRPS30, NEDD9, NETO2, NFIB, NMU, NNT, NPY1R, NR4A1, NR4A2, NRIP1, NUAK1, OLFM4, OXCT1, PAICS, PAIP1, PAPSS2, PDGFRA,
PEG10, PIK3R1, PKP2, PLAGL1, PRKCI, PRPF4, PSMG1, PTGER4, PUS7, RAD1, RALA, RECK, RECQL, RFK, RGS1, RNF167, RRP1B, S100A13, SC5D, SGK1, SLC16A6, SLC25A32, SLC25A4, SNAPC1, SOAT1,
STAT1, STX1A, SYNM, TFAP2B, TFPI, TFPI2, TFRC, TGFBR2, THBS1, TLR4, TM4SF1, TMEM165, TMEM267, TOP2A, TSPAN13, TVP23B, UBE3B, USP1, USP22, XPO1, ZMYM2

Gene set: BRD-K83778500_AT-CSC-18 BRD-K01121114_A375_24.0_h_10.0_um
